# CPC015 A375 6H-penfluridol-10.0

Organism: Homo sapiens
Source: Enrichr library LINCS L1000 Chem Pert
Set type: genes differentially expressed after treatment with a drug or compound
Resource: https://clue.io/

Up-regulated or higher (109):
- AP3S2 (adaptor related protein complex 3 subunit sigma 2)
- CACNG4 (calcium voltage-gated channel auxiliary subunit gamma 4)
- CYP3A43 (cytochrome P450 family 3 subfamily A member 43)
- HYMAI (hydatidiform mole associated and imprinted)
- NRG1 (neuregulin 1)
- ZWILCH (zwilch kinetochore protein)
- HLF (HLF transcription factor, PAR bZIP family member)
- FFAR2 (free fatty acid receptor 2)
- APOE (apolipoprotein E)
- CALU (calumenin)
- ABHD2 (abhydrolase domain containing 2, acylglycerol lipase)
- PNLIPRP2 (pancreatic lipase related protein 2 (gene/pseudogene))
- ZSCAN18 (zinc finger and SCAN domain containing 18)
- HAVCR1 (hepatitis A virus cellular receptor 1)
- EDNRB (endothelin receptor type B)
- ARHGAP35 (Rho GTPase activating protein 35)
- HOMER2 (homer scaffold protein 2)
- PMP22 (peripheral myelin protein 22)
- BCLAF1 (BCL2 associated transcription factor 1)
- PRLH (prolactin releasing hormone)
- RARB (retinoic acid receptor beta)
- FUT3 (fucosyltransferase 3 (Lewis blood group))
- AP2S1 (adaptor related protein complex 2 subunit sigma 1)
- C11orf71 (chromosome 11 open reading frame 71)
- SLC27A3 (solute carrier family 27 member 3)
- PTPRF (protein tyrosine phosphatase receptor type F)
- ARHGAP33 (Rho GTPase activating protein 33)
- ARHGAP28 (Rho GTPase activating protein 28)
- GULP1 (GULP PTB domain containing engulfment adaptor 1)
- CCL25 (C-C motif chemokine ligand 25)
- MAP2K3 (mitogen-activated protein kinase kinase 3)
- ATP5F1D (ATP synthase F1 subunit delta)
- PLXNA1 (plexin A1)
- PTK2B (protein tyrosine kinase 2 beta)
- NPHS1 (NPHS1 adhesion molecule, nephrin)
- CD44 (CD44 molecule (IN blood group))
- HFE (homeostatic iron regulator)
- ZWINT (ZW10 interacting kinetochore protein)
- CARMIL1 (capping protein regulator and myosin 1 linker 1)
- PLXDC1 (plexin domain containing 1)
- SYK (spleen associated tyrosine kinase)
- EDNRA (endothelin receptor type A)
- NPTX1 (neuronal pentraxin 1)
- NOTCH1 (notch receptor 1)
- SUB1 (SUB1 regulator of transcription)
- PMPCA (peptidase, mitochondrial processing subunit alpha)
- CCR9 (C-C motif chemokine receptor 9)
- EMC7 (ER membrane protein complex subunit 7)
- ZSCAN5A (zinc finger and SCAN domain containing 5A)
- DGCR11 (DiGeorge syndrome critical region gene 11)
- ASRGL1 (asparaginase and isoaspartyl peptidase 1)
- C5 (complement C5)
- LAP3 (leucine aminopeptidase 3)
- ZSCAN2 (zinc finger and SCAN domain containing 2)
- NR2F6 (nuclear receptor subfamily 2 group F member 6)
- POU5F1P4 (POU class 5 homeobox 1 pseudogene 4)
- ADH5 (alcohol dehydrogenase 5 (class III), chi polypeptide)
- CHD8 (chromodomain helicase DNA binding protein 8)
- MBD3 (methyl-CpG binding domain protein 3)
- GLP2R (glucagon like peptide 2 receptor)
- ADAMTS7 (ADAM metallopeptidase with thrombospondin type 1 motif 7)
- PEX1 (peroxisomal biogenesis factor 1)
- SMYD3 (SET and MYND domain containing 3)
- MARK1 (microtubule affinity regulating kinase 1)
- AAK1 (AP2 associated kinase 1)
- DTNA (dystrobrevin alpha)
- JPT2 (Jupiter microtubule associated homolog 2)
- ARHGEF3 (Rho guanine nucleotide exchange factor 3)
- ZNF148 (zinc finger protein 148)
- EHD2 (EH domain containing 2)
- GPR107 (G protein-coupled receptor 107)
- IGFBP1 (insulin like growth factor binding protein 1)
- DAP (death associated protein)
- COPZ2 (coat protein complex I subunit zeta 2)
- PWP1 (PWP1 homolog, endonuclein)
- NALF2 (NALCN channel auxiliary factor 2)
- ATP2B3 (ATPase plasma membrane Ca2+ transporting 3)
- ST3GAL6 (ST3 beta-galactoside alpha-2,3-sialyltransferase 6)
- NABP1 (nucleic acid binding protein 1)
- SIGLEC7 (sialic acid binding Ig like lectin 7)
- PRCP (prolylcarboxypeptidase)
- HEMK1 (HemK methyltransferase 1, mitochondrial release factors N(5)-glutamine)
- P4HA2 (prolyl 4-hydroxylase subunit alpha 2)
- REG1CP (regenerating family member 1 gamma, pseudogene)
- UTP14A (UTP14A small subunit processome component)
- POLE2 (DNA polymerase epsilon 2, accessory subunit)
- AASS (aminoadipate-semialdehyde synthase)
- AQP1 (aquaporin 1 (Colton blood group))
- HNF4G (hepatocyte nuclear factor 4 gamma)
- CCDC59 (coiled-coil domain containing 59)
- GTF2E2 (general transcription factor IIE subunit 2)
- AMDHD2 (amidohydrolase domain containing 2)
- TXNRD2 (thioredoxin reductase 2)
- NPTN (neuroplastin)
- SYDE1 (synapse defective Rho GTPase activating protein 1)
- NQO2 (N-ribosyldihydronicotinamide:quinone dehydrogenase 2)
- EPS8 (EGFR pathway substrate 8, signaling adaptor)
- NPBWR2 (neuropeptides B and W receptor 2)
- DNTTIP2 (deoxynucleotidyltransferase terminal interacting protein 2)
- ATP11A (ATPase phospholipid transporting 11A)
- EN1 (engrailed homeobox 1)
- CLDN7 (claudin 7)
- ITGB3 (integrin subunit beta 3)
- PHKB (phosphorylase kinase regulatory subunit beta)
- UBE2C (ubiquitin conjugating enzyme E2 C)
- CACNG5 (calcium voltage-gated channel auxiliary subunit gamma 5)
- HSD17B11 (hydroxysteroid 17-beta dehydrogenase 11)
- FOXC2 (forkhead box C2)
- PRX (periaxin)

Down-regulated or lower (45):
- DDR1 (discoidin domain receptor tyrosine kinase 1)
- CTNNA1 (catenin alpha 1)
- AHNAK (AHNAK nucleoprotein)
- DLK2 (delta like non-canonical Notch ligand 2)
- LHCGR (luteinizing hormone/choriogonadotropin receptor)
- RALGDS (ral guanine nucleotide dissociation stimulator)
- TP53BP2 (tumor protein p53 binding protein 2)
- BMAL1 (basic helix-loop-helix ARNT like 1)
- SNHG20 (small nucleolar RNA host gene 20)
- ATXN2 (ataxin 2)
- CLDN18 (claudin 18)
- HDLBP (high density lipoprotein binding protein)
- ABCA1 (ATP binding cassette subfamily A member 1)
- OR7C1 (olfactory receptor family 7 subfamily C member 1)
- CPOX (coproporphyrinogen oxidase)
- ABCC5 (ATP binding cassette subfamily C member 5)
- KCNK15 (potassium two pore domain channel subfamily K member 15)
- IDH3G (isocitrate dehydrogenase (NAD(+)) 3 non-catalytic subunit gamma)
- CLN3 (CLN3 lysosomal/endosomal transmembrane protein, battenin)
- GPRASP3 (G protein-coupled receptor associated sorting protein family member 3)
- IL16 (interleukin 16)
- HCN2 (hyperpolarization activated cyclic nucleotide gated potassium and sodium channel 2)
- AQP7 (aquaporin 7)
- POP4 (POP4 ribonuclease P/MRP subunit)
- AHCYL2 (adenosylhomocysteinase like 2)
- CPSF7 (cleavage and polyadenylation specific factor 7)
- CASKIN2 (CASK interacting protein 2)
- CHN2 (chimerin 2)
- EID1 (EP300 interacting inhibitor of differentiation 1)
- ANKRD12 (ankyrin repeat domain 12)
- PRR5 (proline rich 5)
- NOP14-AS1 (NOP14 antisense RNA 1)
- HBB (hemoglobin subunit beta)
- FKBP1A (FKBP prolyl isomerase 1A)
- CD81 (CD81 molecule)
- ADRA1A (adrenoceptor alpha 1A)
- HSD17B12 (hydroxysteroid 17-beta dehydrogenase 12)
- IGF2R (insulin like growth factor 2 receptor)
- MAPKAPK5 (MAPK activated protein kinase 5)
- ABAT (4-aminobutyrate aminotransferase)
- COL4A3 (collagen type IV alpha 3 chain)
- ADAM17 (ADAM metallopeptidase domain 17)
- CYP1A1 (cytochrome P450 family 1 subfamily A member 1)
- HSP90AA1 (heat shock protein 90 alpha family class A member 1)
- CALCOCO1 (calcium binding and coiled-coil domain 1)
